Set: GSE218060 7 V 6 DECITABINE HUMAN
Species: Homo sapiens
Database: Enrichr library RummaGEO DrugPerturbations 2025
Study: GSE218060
Set type: genes differentially expressed after treatment with a drug or compound
Resource: https://rummageo.com/

Up-regulated or higher (34):
- ABI3 (ABI family member 3)
- APBA2 (amyloid beta precursor protein binding family A member 2)
- APOBEC3H (apolipoprotein B mRNA editing enzyme catalytic subunit 3H)
- ARHGEF3 (Rho guanine nucleotide exchange factor 3)
- ARL4D (ARF like GTPase 4D)
- ARMCX1 (armadillo repeat containing X-linked 1)
- BCOR (BCL6 corepressor)
- CCND2 (cyclin D2)
- CNOT6 (CCR4-NOT transcription complex subunit 6)
- CTSG (cathepsin G)
- ENPP4 (ectonucleotide pyrophosphatase/phosphodiesterase 4)
- EPOP (elongin BC and polycomb repressive complex 2 associated protein)
- F3 (coagulation factor III, tissue factor)
- GAPT (GRB2 binding adaptor protein, transmembrane)
- GIMAP5 (GTPase, IMAP family member 5)
- GUCY1A1 (guanylate cyclase 1 soluble subunit alpha 1)
- IL32 (interleukin 32)
- IRX3 (iroquois homeobox 3)
- KCNK17 (potassium two pore domain channel subfamily K member 17)
- LATS2 (large tumor suppressor kinase 2)
- NEURL1 (neuralized E3 ubiquitin protein ligase 1)
- PI4K2A (phosphatidylinositol 4-kinase type 2 alpha)
- PKP1 (plakophilin 1)
- PLAC8 (placenta associated 8)
- PLEK (pleckstrin)
- POU4F1 (POU class 4 homeobox 1)
- RIBC2 (RIB43A domain with coiled-coils 2)
- RNASE1 (ribonuclease A family member 1, pancreatic)
- S100Z (S100 calcium binding protein Z)
- SEMA4A (semaphorin 4A)
- SERPINB1 (serpin family B member 1)
- SLC41A1 (solute carrier family 41 member 1)
- XG (Xg glycoprotein (Xg blood group))
- ZNF618 (zinc finger protein 618)

Down-regulated or lower (1111):
AAGAB, ACBD7, ACOT7, ACSL3, ACYP1, ADAM33, ADAMTS17, ADCY8, ADORA2A, AFF1, AFF2, AFF3, AGBL3, AHCTF1, AK6, AKAP5, AKAP8, AKR1C1, ALDH1A2, ALDH7A1, ALMS1, AMOTL1, ANAPC15, ANGPT1, ANKDD1B,
ANKFN1, ANKHD1, ANKRD11, ANKRD27, ANLN, ANO6, ANP32B, AP1S1, AP1S2, AP2A2, APBB1IP, APLP2, APPL1, ARFGAP1, ARFGEF1, ARGLU1, ARHGAP11A, ARHGAP11B, ARHGAP31, ARHGAP5, ARHGEF7, ARID1A, ARL6IP6, ARMH3, ARPP19,
ARRDC4, ASB14, ASB6, ASH1L, ASPM, ASXL2, ATAD2, ATAD5, ATF7, ATG4C, ATP11C, ATP1B3, ATP23, ATP6V0A2, ATP6V1G1, ATXN7, AUTS2, B3GALNT2, B4GALT5, BAG2, BAMBI, BAZ1A, BAZ1B, BBS4, BCAT1,
BCCIP, BCL11B, BCL6, BCL7A, BDH2, BEND5, BEST3, BMP10, BRCA2, BRD2, BRD7, BRWD1, BRWD3, BTAF1, BUB1B, BUD13, C12orf75, C16orf82, C16orf89, C17orf67, C18orf32, C19orf12, C1orf21, C1orf35, C22orf39,
C2orf69, C4orf46, C9orf40, C9orf78, CACNB4, CALM3, CAMK1D, CAMK2D, CARD6, CBFA2T3, CBX1, CCAR1, CCDC152, CCDC158, CCDC18, CCDC192, CCDC34, CCDC50, CCDC59, CCDC66, CCDC69, CCDC88A, CCDC9B, CCNE2, CCNF,
CCNG2, CCNI2, CCNT2, CCP110, CCSAP, CD109, CD1D, CD1E, CD2AP, CD3E, CD4, CD8A, CD8B, CDCA7, CDCA7L, CDK1, CDK11B, CDK2, CDK5RAP2, CDKN2AIP, CDKN2C, CEBPZ, CENPC, CENPF, CENPK,
CENPU, CENPV, CENPX, CEP120, CEP128, CEP152, CEP170, CEP192, CEP350, CEP44, CEP63, CEP70, CEP76, CEP78, CFAP298-TCP10L, CFAP92, CFAP97, CFHR3, CFTR, CHAMP1, CHD1, CHD3, CHI3L2, CHRM5, CHRNA3,
CHRNA6, CIB2, CISD1, CKAP2L, CKAP5, CLASP2, CLIP4, CMKLR2, CMTM8, CNKSR2, CNOT6L, CNPY3, CNTRL, CNTROB, COA1, COASY, COBLL1, COMMD2, COMMD9, COPRS, COPS3, CORIN, CORO1C, CORO2A, COX20,
CPAP, CSKMT, CSPP1, CSTF2T, CSTF3, CTBP2, CTCF, CTPS1, CTPS2, CUX1, CWC15, CWC22, CWF19L2, CXCL3, CXXC5, CYCS, CYP4V2, DAB2, DAB2IP, DACH1, DAPL1, DARS2, DBN1, DCAF1, DCAF5,
DCAF6, DCTD, DCUN1D2, DDIAS, DDX1, DDX24, DDX3Y, DDX46, DDX55, DDX60L, DENND1B, DEPDC1, DEPDC1B, DGKE, DGKH, DGKZ, DHRS2, DHX30, DHX9, DIAPH2, DIAPH3, DIDO1, DLG1, DLGAP5, DMPK,
DMWD, DNAAF3, DNAH10, DNAH17, DNAJC10, DNAJC15, DNAJC24, DNAJC5, DNAJC9, DNMBP, DNMT1, DPF2, DPP9, DPY19L2, DPYSL2, DRC2, DSCAM, DST, DTYMK, DUSP19, DUSP2, DUT, DYM, DYNC1H1, E2F2,
E2F7, ECE1, ECI1, ECPAS, ECT2, EED, EEIG1, EFCAB11, EFNB2, EGLN3, EIF1AY, EIF2A, EIF2B1, EIF3CL, EIF4G3, EIF5A2, EIF5B, ELAVL4, ELK4, ELMO1, ELOVL4, ELP4, EML4, ENDOD1, ENO2,
ENOX1, ENSA, EP400, EPG5, EPHB6, EPHX2, ERBIN, ERCC6L2, ESR1, ESR2, ETFDH, EWSR1, EXOC4, EXOC5, EXOSC3, EXOSC8, F13A1, FABP5, FABP6, FAF1, FAM107B, FAM156A, FAM169A, FAM171A1, FAM184A,
FAM184B, FAM25G, FAM53B, FAM89A, FANCB, FANCI, FAR2, FBN1, FBXO25, FBXO5, FBXW7, FERMT2, FHDC1, FHL2, FILIP1L, FKBP5, FNIP2, FOSL2, FRA10AC1, FRG1, FRY, FRZB, FSTL1, FTH1, FUNDC2,
FXN, FYB1, FYCO1, FYRD1, G2E3, GABPB1, GABRR2, GAD2, GADD45A, GADD45B, GALK2, GALNT15, GARRE1, GAS7, GATA3, GEMIN2, GEN1, GFER, GJB2, GKAP1, GLCCI1, GLI3, GLIPR1L2, GLIPR2, GLIS2,
GLUL, GMPS, GNAI1, GNG4, GNPAT, GNPDA1, GOLGA4, GOLIM4, GON4L, GPATCH11, GPATCH2L, GPC6, GPR180, GPR26, GPRASP1, GPRASP2, GRHPR, GRPEL2, GSE1, GTF2H2, GTPBP10, GTSE1, GXYLT1, H2AZ2, H3C13,
HADH, HDAC4, HDGFL3, HDIP1, HEATR6, HECW1, HEG1, HELLS, HELZ, HHIP, HIGD1A, HLTF, HMGB2, HMGN2, HMGN3, HMGN5, HMGXB4, HNRNPD, HNRNPH1, HNRNPH3, HNRNPM, HNRNPR, HNRNPU, HPS4, HRK,
HS3ST2, HSP90AA1, HSPG2, HTD2, HYCC1, HYLS1, ICE1, ID3, IFT122, IFT70A, IFTAP, IKZF2, IL26, ILF2, ILF3, ING1, ING3, INSIG2, IPMK, IRAG2, IRAK1BP1, IRAK4, IRF2BPL, IRX5, ISCU,
ISOC1, ITIH1, ITPRID2, JADE3, JAML, JAZF1, JPH1, JUN, KANK4, KATNAL2, KBTBD11, KCNH2, KCNK12, KCTD12, KDM1A, KDM5A, KDM5D, KHDC1, KIAA0753, KIF14, KIF15, KIF20B, KIF22, KIF23, KIF3A,
KIF4A, KIT, KLF7, KLHL23, KLHL8, KMT2E, KMT5B, KNL1, KNSTRN, KPNA5, KRIT1, KRR1, KRT1, KRT2, KRT72, KRT73, KTN1, LAMP5, LAMTOR2, LANCL2, LARP1B, LCORL, LDAH, LDHC, LDLR,
LEF1, LETM1, LHFPL2, LIMA1, LIN9, LMO7, LNPK, LONP2, LPAR1, LPGAT1, LPP, LRBA, LRCH1, LRP6, LRPPRC, LRRC28, LRRC34, LRRC37B, LRRC40, LRRC58, LRRCC1, LRRN1, LRTOMT, LSM4, LSM6,
LTN1, LYAR, LYRM1, LYST, LZTFL1, M6PR, MAB21L1, MAD2L2, MAGI3, MAGOHB, MALT1, MAP3K20, MAP4K4, MAPK14, MAPK1IP1L, MARCHF6, MARK4, MATR3, MBD4, MBNL3, MCM4, MDM4, MED12, MED13L, MED31,
MED4, MED7, MEMO1, METRN, METTL14, METTL15, METTL17, MEX3B, MIB1, MKI67, MKNK2, MLH3, MMP24, MNS1, MORC4, MORN1, MPHOSPH9, MPPE1, MRPL3, MRPS5, MRTFB, MSANTD2, MSANTD3, MSANTD3-TMEFF1, MSH6,
MTA3, MTHFD2L, MTIF2, MTMR2, MTPAP, MTREX, MTRFR, MTX3, MXD3, MXI1, MYCBP2, MYEF2, MYH10, MYSM1, N4BP2L2, N4BP3, NAA60, NAB1, NAF1, NAIP, NALCN, NAMPT, NAPEPLD, NAPG, NAT10,
NAT14, NCAPD2, NCAPD3, NCAPG, NCKAP1, NCOA1, NCOA6, NCR3LG1, NDUFAB1, NDUFAF5, NECAB1, NECTIN3, NEGR1, NEIL3, NEK1, NEK11, NEK3, NEU3, NF1, NIBAN1, NIN, NINL, NKD2, NKX2-1, NLE1,
NLGN1, NMT2, NOG, NOM1, NOTCH2NLB, NOTCH3, NPNT, NPY, NRDE2, NREP, NRF1, NRIP1, NSD2, NSRP1, NUCKS1, NUDT10, NUF2, NUP107, NUP35, NUP50, NUP85, NUSAP1, OCIAD2, OCLN, ODF2L,
OGA, OR10K1, OR10R2, OR13A1, OSBPL1A, OSBPL5, OSGEPL1, OVCH1, OXCT1, OXR1, P2RY10, P2RY12, P3R3URF-PIK3R3, PACC1, PALLD, PALS2, PARD3, PARD6B, PAWR, PAXBP1, PBK, PBRM1, PBX3, PCDH9, PCDHB15,
PCDHGA1, PCDHGA8, PCM1, PCNT, PCSK5, PCYT1B, PDE12, PDK3, PDS5B, PDSS1, PELI1, PERP, PGF, PGLYRP3, PGM2L1, PHACTR2, PHF13, PHF3, PHF6, PHIP, PHRF1, PIGL, PIK3R3, PKIA, PKN1,
PKN2, PKNOX2, PKP4, PLB1, PLCB1, PLCB4, PLCL1, PLEKHA8, PLEKHG1, PLEKHM1, PLK4, PLXDC1, PMEPA1, PODNL1, POGZ, POLA1, POLD3, POLR2B, PON1, PON2, POT1, POU2AF1, POU2F1, POU3F2, PPFIA1,
PPHLN1, PPIG, PPIL3, PPM1B, PPM1D, PPM1L, PPP1R12A, PPP1R13B, PPP1R1C, PPP1R9A, PPP2R3C, PPP2R5C, PRC1, PRDM2, PRDM9, PRKD3, PRKDC, PRMT7, PROSER3, PRPF38B, PRPF40A, PRR11, PRTG, PSIP1, PSMA6,
PSME4, PTAR1, PTBP2, PTCRA, PTMA, PTMS, PTPDC1, PTPN12, PTPN13, PTPN2, PTPRC, PTPRF, PUM3, PWWP2A, PXYLP1, PYDC1, PYGO1, QSER1, R3HDM2, RAB15, RAB23, RAB3IP, RAB40C, RAD21, RAD51AP1,
RAG1, RAG2, RALGPS2, RAPGEF2, RARB, RASSF6, RBBP4, RBBP6, RBBP8, RBL1, RBM12, RBM17, RBM26, RBM28, RBM3, RBM33, RBMX2, RCN1, RCOR3, RDM1, REPIN1, RFC3, RFESD, RFWD3, RFX8,
RGCC, RGMA, RHOH, RHOQ, RIC8B, RICTOR, RLF, RMDN2, RMND5A, RNASEH2B, RNF115, RNF145, RNF169, RORB, RORC, RPL22L1, RPS4Y1, RRM1, RRM2, RSRC1, RSRC2, RUBCNL, RUMY1, RUMY3, RUNX1,
RUSC1, SAE1, SAFB2, SAMD1, SAPCD2, SAR1A, SARDH, SATB1, SATL1, SAYSD1, SCAF11, SCD5, SCFD1, SCG2, SCN7A, SCRN1, SDHAF3, SEMA4G, SENP1, SEPHS1, SEPTIN8, SESN3, SETD1B, SFMBT1, SFPQ,
SGMS1, SGO1, SGO2, SH3GL3, SH3RF2, SH3TC1, SHB, SHROOM1, SIMC1, SIN3A, SINHCAF, SKA1, SKA3, SKI, SLC11A2, SLC12A2, SLC12A7, SLC14A1, SLC16A10, SLC20A1, SLC24A3, SLC25A11, SLC25A36, SLC25A53, SLC2A13,
SLC35A3, SLC36A1, SLC39A8, SLC40A1, SLC6A20, SLC9A9, SLCO5A1, SLFN13, SLIT3, SLTM, SMAD1, SMAD2, SMAD3, SMARCA4, SMARCC1, SMARCE1, SMC3, SMC4, SMC5, SMCHD1, SMCR8, SMG1, SMIM15, SMIM41, SMPD3,
SMPD4, SNAPC1, SNAPC4, SNRNP200, SNRNP70, SON, SORD, SOX4, SP3, SPART, SPATS2, SPC25, SPRY1, SPTLC1, SPTY2D1, SRCAP, SREBF1, SREK1, SREK1IP1, SRPK1, SRPK2, SRRM1, SRRT, SRSF11, SRSF8,
SRSF9, SSBP2, SSRP1, SSX2IP, ST3GAL5, ST3GAL6, ST8SIA2, STARD13, STAU2, STK17A, STK33, STX2, STXBP1, SUGP2, SUPT16H, SUPT20H, SUSD4, SVBP, SYCP3, SYK, SYNE1, SYNE2, SYNRG, SYT7, TACC1,
TAF11, TAF2, TAF4, TAF5, TANC1, TATDN3, TBC1D1, TBC1D19, TBC1D20, TBC1D8, TBL1X, TCEANC2, TCERG1, TCF7L2, TCOF1, TDG, TEF, TET2, TFDP2, TGFBRAP1, THOC5, TIAM1, TIMM10, TIMM22, TIPIN,
TJP2, TLCD3A, TLE3, TLN2, TM2D1, TMA16, TMED8, TMEM107, TMEM123, TMEM131L, TMEM168, TMEM200B, TMEM65, TMPO, TNFRSF17, TNIK, TNKS, TNPO3, TNRC6C, TOP2B, TOPBP1, TOX, TPBG, TPO, TRAF3,
TRAM2, TRDMT1, TRERF1, TREX2, TRIM25, TRIM58, TRIM9, TRIO, TROAP, TSC1, TSEN15, TSLIG3B, TTC3, TTF1, TTK, TUBB, TUSC3, TXNL4A, TYW1B, UBE2E3, UBE2S, UGCG, ULK1, ULK3, UPF2,
UQCC6, URB2, USP1, USP24, USP3, USP33, USP44, USP53, USP9Y, UST, UTP6, UTY, UXT, VANGL1, VASH2, VDAC2, VIPR2, VOPP1, VPS13A, VPS13D, VRK1, VSTM4, WASHC2A, WDFY2, WDR36,
WDR43, WDR47, WDR55, WDR77, WNK2, WNT5A, WSB1, XCL1, XRRA1, YAF2, ZBED1, ZBED4, ZBTB1, ZBTB10, ZBTB25, ZBTB35, ZBTB43, ZC3H11A, ZC3H12B, ZC3H13, ZCCHC2, ZFP37, ZFPM2, ZFY, ZIC2,
ZNF10, ZNF101, ZNF107, ZNF117, ZNF135, ZNF142, ZNF148, ZNF154, ZNF212, ZNF215, ZNF234, ZNF280D, ZNF281, ZNF292, ZNF34, ZNF367, ZNF423, ZNF507, ZNF521, ZNF608, ZNF611, ZNF626, ZNF7, ZNF704, ZNF707,
ZNF718, ZNF75A, ZNF79, ZNF827, ZNF83, ZNG1F, ZRSR2, ZSCAN12, ZSCAN4, ZWINT, ZXDC
